Gene set: Mouse neuroretina 7 weeks vs 64 weeks GSE38671 aging:210
Species: Mus musculus
Database: Enrichr library Aging Perturbations from GEO
Study: GSE38671
Set type: genes differentially expressed between older and younger samples
Resource: http://www.ncbi.nlm.nih.gov/geo/

Up-regulated or higher (319):
Abhd3, Acadm, Acer2, Actr3b, Acvr2a, Aff4, Ahi1, AI503316, Akap11, Akr1a1, Akr1b1, Akt3, Alms1, Amy1, Anapc13, Ankrd12, Ankrd17, Anks1b, Apoo, Appl1, Aqp4, Arl6, Arl6ip1, Atf7ip, Atp11b,
Atp1a3, Atp1b2, Atp2b1, Atp2c1, Atp5f1a, Atp5f1b, Atp5if1, Atp5mc3, Atp5mj, Atp5pb, Atrx, B2m, Baz2b, Bbs7, Bmpr2, Bnip3, Bnip3l, Brwd1, Bsg, Bst1, C1ql3, Ca10, Ca2, Cabp5, Cadps,
Camsap2, Canx, Ccser2, Cd47, Cd59a, Cerkl, Cetn3, Cfh, Chd3, Chd9, Chic1, Cibar1, Ckmt1, Clic6, Clk1, Clk4, Clock, Cltc, Cltrn, Cnga1, Copg2, Cox6b1, Cox6c, Coxfa4, Cpe,
Crabp1, Csrp3, Cst3, Ctbs, Ctss, Cul3, Cwf19l2, Dazap2, Dctn6, Ddah1, Ddhd1, Ddx5, Dgcr8, Dhrs3, Diaph3, Dmd, Dmxl2, Dnah7b, Dnajb4, Dnajc10, Dync1i2, Dynlt1a, Dynlt3, Efemp1, Efr3a,
Eif1b, Eif2s3x, Eif3f, Eif4e3, Eif5, Emc2, Eno1, Enpp2, Enpp5, Erbin, Fam135a, Fam13c, Fam161a, Fam171b, Fndc1, Fth1, Fyco1, Galnt7, Gas5, Gdap10, Glb1l3, Glmn, Gm10481, Gm11961, Gm13034,
Gm5523, Gm6402, Gnao1, Gnas, Gnat1, Gnb1, Gpi1, Gpsm2, Gramd1b, Grk1, Grsf1, Gsta4, Gstm5, Gstp1, Gtf2a1, H1f2, H2-K1, H2ac25, Hdc, Hexb, Hif1a, Hint1, Hipk3, Hmgb2, Hook3,
Hpf1, Hspa4l, Hycc2, Ifi27, Ifitm3, Immt, Insig1, Itm2b, Jak1, Jam2, Kat6b, Kcnj13, Kdm4c, Khdrbs3, Kmt2a, Ktn1, Ldhb, Lgals8, Lhfpl3, Lrat, Lrba, Lrrcc1, Lyrm4, Lyz2, Malat1,
Gckr, Pcm1, Mbd5, Mdh1, Mef2c, Mir29c, Mir680-2, Mogat1, Mrpl41, Mrps33, Mtmr7, Nae1, Nap1l1, Nbea, Ndrg3, Ndufa10, Ndufa5, Ndufb11, Ndufb9, Ndufs1, Ndufs4, Negr1, Neo1, Nipbl, Npepps,
Nrdc, Nrsn1, Ociad2, Optn, Osbpl8, Osbpl9, Pacrg, Pafah1b1, Pafah1b2, Pate2, Pcdh15, Pcmtd1, Pcna, Pcp4l1, Pde6a, Pde8a, Penk, Pfkp, Pgk1, Pgm2l1, Phyh, Pias1, Pisd-ps3, Pla2g7, Pls1,
Pnisr, Polr2k, Potefam3a, Ppp2r2b, Ppt1, Prnp, Prps1, Psmd1, Ptgds, Ptn, Rabgap1l, Ranbp2, Rap1a, Rb1, Rbp1, Rdh10, Reep6, Rgr, Rgs9, Rheb, Ric8b, Rims2, Riok2, Rnpc3, Rp1,
Rpe65, Rpgrip1, Rpl10, Rtf1, Rtn1, Sbno1, Scaper, Sccpdh, Scg3, Serinc4, Sgk1, Sh2d1a, Slc6a6, Smarca2, Smarca5-ps, Smc6, Snap25, Snca, Sntb1, Srsf5, Ss18l2, Stxbp5l, Sucla2, Sult1c1, Suz12,
Syt1, Tab3, Tbc1d32, Tbca, Tdrd7, Tfrc, Thoc2, Timm17a, Timp3, Tjp1, Tm7sf3, Tmem218, Tmem50a, Tmlhe, Top2b, Trappc2b, Trf, Trip12, Ttll5, Ttr, Uba3, Ublcp1, Uchl5, Ufsp2, Uhmk1,
Usp32, Vezf1, Vim, Wdr47, Wwp1, Xist, Xrcc5, Ythdc1, Ywhah, Zc3h13, Zdhhc13, Zdhhc17, Zfc3h1, Zfp37, Zfp445, Zfp654, Zfp986, Zfp992, Zmym2

Down-regulated or lower (281):
1810009A15Rik, 4833439L19Rik, 4933409K07Rik, 5830417I10Rik, Adipor1, Aga, Agpat3, Anapc16, Api5, Apobec2, Arl1, Arl3, Arpc5, Asns, Atf4, Atp5f1c, Atp6v0b, Atp6v1a, AY036118, Bex1, Bex2, Bzw1, Cacng7, Cacybp, Calm1,
Caprin1, Capza1, Casp7, Ccdc126, Ccng1, Cct4, Cd24a, Cd9, Cdr2, Cfdp1, Chmp5, Clp1, Cnih4, Cntn1, Commd6, Cplx4, Cript, Crot, Crx, Cryaa, Cryba1, Crybb2, Crygb, Crygs, Dcaf7,
Dhx15, Dnaja1, Dnajb11, Dpysl2, Dpysl3, Drd1, Ebpl, Eef1e1, Eif1ax, Eif3d, Eif3g, Eif4a2, Eif4g2, Elovl4, Emc3, Emc7, Eno1b, Erdr1x, Fyttd1, Gabra1, Galnt13, Gars1, Get1, Glul, Gm12070,
Gm13363, Gm15466, Gm2192, Gm5177, Gm5589, Gm5766, Gm5859, Gm6682, Gm6981, Gm8580, Gmfb, Gnat2, Gnb5, Gngt2, Golt1b, Grina, Gtf2e2, H2ac19, H4c2, H4c3, Hadha, Hk2, Hmgn2, Hnrnpf, Hnrnph1,
Hnrnpul2, Hsp90ab1, Hspa13, Hspa8, Hspa9, Htra1, Hypk, Iars1, Ik, Il4i1b, Ip6k2, Kcne2, Kcnv2, Klhl9, Lrit2, Ltap1, Map1b, Map1lc3b, Max, Mettl3, Mfsd1, Mgarp, Mif, Mir684-1, Morf4l2,
Mrpl24, mt-Co2, Mthfd2, Myl6, Nabp2, Nap1l2, Nap1l5, Nars1, Ndufs2, Nefl, Neurod1, Neurod4, Nlk, Nomo1, Nono, Npm1, Nrep, Nrn1, Nt5e, Nxt2, Opn1mw, Opn1sw, Oser1, Ostc, Pa2g4,
Pcmtd2, Pcolce2, Pdc, Pde6g, Pde6h, Pfdn5, Pgam1, Polr1d, Pomp, Ppm1a, Prom1, Prph2, Psmb5, Psmb6, Ptma, Ptp4a1, Pttg1, RAB1, Rab7, Rack1, Rbm45, Rcn1, Rcvrn, Rdh12, Rn18s,
Rn4.5s, Rnf169, Rny3, Rp1l1, Rpl10a, Rpl13, Rpl13a, Rpl17, Rpl18, Rpl19, Rpl23a, Rpl24, Rpl27, Rpl28, Rpl29, Rpl31, Rpl32l, Rpl35a, Rpl36, Rpl37, Rpl38, Rpl39, Rpl41, Rpl5, Rpl6,
Rpl7a, Rpl9, Rplp1, Rps10, Rps11, Rps14, Rps15, Rps15a, Rps18, Rps26, Rps27rt, Rps28, Rps3, Rps3a1, Rps6, Rps8, Rps9, Rs1, Rtbdn, S100a10, Sar1a, Scarna17, Scnm1, Serbp1, Serpini1,
Skp1, Slc17a6, Slc1a3, Slc25a5, Slc38a1, Slc7a5, Slu7, Smpd1, Snord116, Snord32a, Snrpd1, Snrpn, Sparc, Spc25, Srsf3, Srsf7, Ssr1, Ssr2, Ssr3, Suclg1, Supt4b, Sv2b, Tac1, Tceal9, Thy1,
Tm9sf3, Tma7, Tmbim6, Tmem267, Tmx1, Tpm4, Tpt1, Trafd1, Trim44, Tspan13, Tspan7, Ttyh1, Tuba1b, Tuba1c, Tubb5, Uap1, Ubc, Ube2d2a, Uba52, Uckl1, Vamp2, Vdac1, Vldlr, Vtn, Ybx1,
Ybx3, Yipf5, Yme1l1, Zdhhc5, Zfp281, Zfp365
